Set: MS (Multiple Sclerosis) C0026769 mouse GSE842 sample 381
Species: Mus musculus
Database: Enrichr library Disease Perturbations from GEO
Study: GSE842
Set type: genes differentially expressed in disease samples or models against controls
Resource: http://www.ncbi.nlm.nih.gov/geo/

Up-regulated or higher (260):
Arhgdib, Chil3, Cd53, Lgmn, Tuba1a, Cd9, Rps11, Cnn3, Rpsa-ps10, C1qa, Cebpb, Tapbp, Rpl34, Serpinh1, Gon4l, Nkx2-5, Rps3a1, Slfn4, Ly6a, Kmt5a, Rplp1, LOC100044627, Rpl5, Srgn, H2-T13,
Tgfbi, Tagln, Itgb2, Ctss, Il1rn, Ly6c1, Rps27rt, Rps26, Actb, Mpeg1, S100a11, Rpl7, Chi3l1, H2-K1, H3c11, Gng5, Erdr1x, Ccl2, Serpina3g, Inppl1, Saa3, Colq, Flot1, A2m, Snrpb,
Litaf, Ly6e, Ubb, Rpl10a, Apod, Hbb-y, Txn1, Rpl8, Sftpb, Apoe, Anxa2, Igfbp2, Hmox1, Psap, Ifitm3, Eef1a1, Gbp3, Lgals1, H2ac6, Slc25a20, Tagln2, Rps27a, Eri2, Rplp0, Rps3,
Vcp, Lamp1, Myl12a, Cyba, Polr2l, Ctsl, Rpl21, Rps10, Rps2, Slc23a3, C1qb, Gm6570, Tpt1, H2-K2, Lrrc8a, C4a, Ddx39b, Cd74, Rpl14, Rps7, Tspo, Myh9, Rpl37a, Igtp, Pnp,
Rpl23a, Bop1, Actg1, Arg1, Rps6, Bcl2a1d, Lcn2, Jup, Ndrg2, Cnn1, Dynll1, S100a8, Hsd17b3, Rps18-ps6, Ctsz, LOC100504882, Cars1, Tpm4, Il10rb, H2-D1, H3f3b, Lgi4, Fn1, Ctnnb1, Hk1,
Rps23, Lilrb4a, Rpl37, H2-Q8, Rpl10, Laptm5, Ctsb, Rpl27a-ps4, Gm15772, Tuba1c, Socs3, Krtap5-1, Cd14, Mt2, Polg, Gm10709, H2-Q7, Spp1, Sat1, Timp1, Pabpc1, Ctsc, Grn, S100a6, Sorbs1,
Gbp2, Spcs2, Ybx1, Rpl28, Ccl6, Ifi30, Cebpd, Rps5, Rps19, Akr1c13, Rps16-ps2, C3, Serinc3, Tradd, Rps17, Gbp7, Tmsb4x, Rtn4, C1qc, Lgals3, Capg, H3c2, Msn, Jund, Ldha,
Mt1, Gm11353, Iigp1, Gzmf, Lilrb4b, Irf1, Plac8, Col4a1, Rps24, Itpkb, LOC674800, Vps29, Plin2, Dnaaf10, Arpc2, Ackr4, Ogfr, Ftl1-ps2, Aldoa, Pgam1, Serpina3n, Cyp2c38, Actc1, Ccl9, Ctla2a,
Jun, Hif1a, Scrg1, Rpl41, Lyz2, Hoxa13, 4833439L19Rik, Adipor2, Hsp90b1, Mt3, Papolb, B2m, Slc39a1, Rpl6, Eif4a3, Sdc4, Gnai2, Ahnak, Rpl12-ps1, Nudt3, Rps28, Fth1, Tnfsf4, Hbs1l, H2-L,
Eno1b, Rpl7a, Rpl27a, Hba-a2, Rps15a, Rpl19, Shisa5, S100a4, Ifi47, Bhlhe40, Rpl13, Prdx6, Rack1, Cstb, Cd52, Sgk1, Igfbp7, Ppp1r14b, H2-Q2, Gfap, Mthfs, Rbm3, Clu, Srpra, AI506816,
Smndc1, Ift88, Cd63, Trmt1, Ly86, Slc3a2, Ctsd, Rpl36, Or13c7c, Shkbp1

Down-regulated or lower (340):
2900097C17RIK, A4galt, Aamp, Aatk, Abca2, Abcb4, Aco2, Acot7, Adh1, Ager, Agt, Agtrap, Ahcyl1, AI314034, Aldoc, Ank, Anxa5, Ap2a1, Apbb1, Hap1, App, Arf1, Arfgap2, Atox1, Atp13a2,
Atp1a2, Atp1b2, Atp2a2, Atp5c1-ps, Atp5f1a, Atp5f1c, Atp5mk, Atp5po, Atp6v0c, Atp6v0e2, Atp6v1a, Atp6v1e1, Atp9a, Aurkaip1, Batf, Bcan, Bdkrb1, Bscl2, C5ar1, C78893, Ca2, Calm1, Calm2, Ccndbp1, Cdcp1,
Celsr2, Cenpa, Cfl1, Chchd10, Cilp2, Ckb, Cln6, Cox7a2, Cox7b, Cpe, Cplx1, Cpne6, Creb1, Cs, Ctrb1, Cyc1, Cyp27b1, Cyth2, Dennd5a, Dhodh, Dnaja1, Dnase1, Dnm1, Dolpp1, Dpcd,
Drc5, Eef1a2, Eef2, Efna3, Efnb3, Eif4a2, Elovl5, Eno2, Enpp2, Etv4, Exosc4, Fads1, Fgf1, Fgfr4, Foxo4, Fscn1, Fxyd2, Gaa, Gabarapl1, Gabbr1, Gatm, Gdi2, Ghitm, Gja1, Glrb,
Gm10154, Gm10221, GM19558, Gm4983, Gm9222, Gnas, Gng2, Gng3, Gnrh1, Gpr37l1, Grcc10, Grina, Gsn, Gstm1, Gstp1, Gtpbp2, Gucy2e, Guk1, H2-M1, H2-T18, Hcn2, Hdac5, Hgs, Hint1, Hira,
Hmgcs1, Hoxa4, Hsp90ab1, Hspa8, Htr5a, Htt, Id4, Igdcc3, Igsf8, Ina, Ino80e, Ins1, Itm2c, Kcnc3, Kcnh2, Kcnj9, Kdm3a, Kif22, Kif5c, Klc2, Krt72, Krtap3-1, Lancl1, Ldhb, Ly6h,
Lypla2, Fez1, Mal, Mapre2, Mapt, Mbd3, Med27, Med28, Mettl17, Mid1ip1, Mknk1, Morf4l1, Mpc2, Pfn2, Mrpl4, Msrb1, Mag, Mtch1, Mug3-ps, Mup2, Myh14, Mypop, Ncdn, Ndrg1, Ndrg3,
Ndrg4, Ndufb2, Ndufb5, Ndufb8, Ndufb9, Ndufs5, Ndufv1, Necap1, Nefh, Nefm, Neurog1, Nfyb, Nkiras1, Nomo1, Nsf, Ntsr2, Nub1, Ociad1, Pacsin1, Pcsk1n, Pde6a, Pdyn, Phf5a, Phldb1, Pitx1,
Pkm, Plk3, Plp1, Polr2a, Ppia, Ppp2r1a, Ppp2r2b, Ppp3r1, Ppt2, Prepl, Prkacb, Prkar1a, Prkar1b, Prkar2a, Prkcd, Prnp, Psat1, Psmb7, Psmd3, Psmg3, Ptgds, Pgf, Ptms, Ptp4a1, Ptprs,
Ptpru, Pvalb, Pwp1, Qdpr, Qki, Rab6a, Rac1, Rap1gap, Rap1gds1, Rcn2, Reep5, Retreg2, Rnd2, Rnf13, Rnf14, Rnf141, Rnf167, Rogdi, Rps13, Rtn1, Rtn3, Ruvbl1, S100b, Sacm1l, Scd2,
Scn1b, Sct, Sdhb, Selenbp2, Sema6d, Septin4, Septin7, Serinc1, Serpini1, Sh3gl2, Sirt2, Six6, Slc22a17, Slc25a25, Slc25a4, Slc25a5, Slc27a1, Slc35e4, Slc6a20b, Slc6a9, Smdt1, Smoc1, Snap25, Snap47, Snx3,
Sod1, Sparc, Sparcl1, Sphk2, Sprr1b, Sprr2e, Sprr2g, Sprr2i, Sprr2j-ps, Sptbn1, Srp54b, Sst, Sstr4, St3gal5, Stmn1, Stmn2, Stom, Stxbp1, Suclg1, Surf4, Syp, Sypl1, Syt11, Tagln3, Tbl1x,
Thy1, Tle5, Top3a, Trh, Tspan7, Tspyl4, Tssc4, Ttc1, Ttc3, Tubb3, Tubb4a, Tubb5, Tubb6, Tyk2, U2af2, Ubc, Ubl3, Uchl1, Ugt8a, Upk2, Uqcrc1, Uqcrh, Utf1, Vamp2, Vax2,
Vdac3, Vipr1, Vsnl1, Wbp1, Ywhab, Ywhag, Ywhah, Ywhaq, Ywhaz, Zbtb17, Zfp706, Zfp92, Zfp94, Znhit1, Zwint
